Sox npcs null nearby chip, PMC4237438 (Table1)
Homo sapiens, Enrichr library Table Mining of CRISPR Studies

Study: PMC4237438
Set type: hits from tables of published CRISPR screens

Genes (13):
CYP19A1, SLIT1, TMEM163, CCN2, SLC44A5, ADGRG1, SOX3, EDNRB, FLRT2, DBX1, FGFR3, CSPG5, TAGLN3
